Organism: Homo sapiens
Source: Harmonizome dataset CM4AI KOLF21J CRISPRi Gene Perturbation Atlas
Set type: gene perturbation
Association: gene-gene perturbation associations by differential expression of gene A following perturbation of gene B
Measurement: gene expression by RNA-seq

Increased expression (223):
OR2A7, CARD16, ZSCAN5B, SERPINA12, SLC46A3, OR51A7, PLIN4, SLC16A11, TNFRSF6B, PRODH2, HES3, SLC6A1, TRIAP1, LOC390937, SLC22A11, NTRK2, ZNF589, NDRG1, GJA5, ELF5, ABCC9, SPOCK2, HTR6, SOX14, OSGIN1,
PCDH8, RGPD4, PARP10, CUBN, SPINK14, B3GNT9, HMX3, ACY3, CHRNB2, SLC22A7, PTGER1, TNFAIP3, TERT, PCDHGB3, SGPP2, SLC25A45, SH2D7, MTTP, KCNJ9, SSMEM1, RFPL3, DEFB106B, NR4A3, SCRG1, CIROZ,
TMOD4, C2orf72, ACER1, DNAAF1, PDF, SMLR1, TREX2, TMEM40, MYEOV, DOK7, SMIM40, JAML, SLC67A1, AGA-DT, CIMAP1B, LINC02798, INSYN1, SPAAR, GREP1, H3-7, LY6L, CFAP97D1, OR51M1, C1QA, SLC9A2,
RNF113B, OVOL3, SCRT2, CATSPERD, C3orf80, CCR6, ERVFRD-1, CLDN9, CCDC13, RASAL3, EXOC3L1, ZNF705A, LAMA4, ABCA8, TUBA4B, CDC42BPA, TOX2, COX8C, GPR83, SAMD11, CLEC17A, PTPRQ, ACKR2, CNTF, KCNA6,
CST1, EFCAB9, TNR, OR9A4, CXCR5, LRRIQ3, HUS1B, HAMP, ABCG8, TMEM132D, MAPK11, BATF2, NTSR2, HSPB8, ZP1, SMIM22, IL13RA2, KLHL27, EBF2, PCDHGA4, IFITM5, HELQ, HLA-G, CITED1, KCNA7,
PCDHAC2, C22orf31, TEX29, FCER1G, LY6G6C, FOXS1, C1orf105, SH2D1A, CLEC4A, CDK20, PATE4, SERPIND1, SAMD5, TG, RBM24, XIRP2, ADGRD1, NCR3, CRTAM, NOS2, TMEM86A, ITPKA, LAMP3, DDX53, DSPP,
PITX3, PTBP1, LY6G5C, EIF3CL, CLEC2A, MEIG1, OR14A2, SDSL, GCSAML, RERGL, OR56B1, TAS2R46, PANO1, FGF7, AOC3, DDX4, ACRBP, BTBD19, PODN, KCNJ15, MAGEA9B, CYP4Z1, PIK3C2A, DIPK1B, GARRE1,
OCIAD1, TEX264, MCOLN2, LRRC2, SPRING1, FAM168B, PNMA6A, CDKL5, MIGA2, ENTHD1, CD86, LRRTM2, MRM2, PRORP, SLCO2A1, COBLL1, PCF11, PLCH1, UFM1, KDM4B, CEP44, TOR3A, PARP4, POU5F1B, DNAJB1,
WDR45B, TTLL9, MMD, TOR1AIP2, PWWP2B, TCL1B, TNRC6C, MEIS3, SMU1, PTCH1, NTN1, SNU13, GNAS, CAND1, GPI, SPCS3, PSMC3IP, PPP1R7, ITM2A, SKIC8, DHX40, ERCC6, SEC24C

Decreased expression (106):
MYORG B3GALT2 C1orf146 EHBP1L1 DLX4 RNF6 GARIN2 ATP2A1 IKZF3 LHX6 TMEM220 ZBBX SCLT1 KCNK15 B3GNT7 LILRB3 SMARCD3 NECAB2 OTOG ALX3 PNLIPRP2 C9orf43 LPIN3 OPLAH ATP2B2
FOXI3 PRR19 MC1R LTBP3 CFAP99 PCDHB12 CES3 PDGFB FGF18 PRKACA TSR1 VPS25 KLK4 MYLK4 CER1 KANK4 ABHD1 CCDC78 GRIN3A UPK1A SEZ6L PRSS51 PDE1A CHST1 DNAJB5
RASA1 CARHSP1 ZNF311 FRMD5 CLVS1 GGT1 SNTA1 B9D2 TDRD7 FUT9 KCTD11 PCDHA9 EIF2AK3 UBIAD1 ANK3 AKNA FEM1B BMPR1A SYS1 IPO4 IL4R GRIPAP1 SMAP2 SLC7A2 PPP1R42
UAP1L1 RAB18 CERK PCNX2 ZBTB40 CCL2 HPS3 FUCA2 PTGES2 GPBP1 TDRKH HTRA2 DNMBP INIP DYRK3 CASKIN1 PPIL4 CHAF1B KLK1 IPMK CHCHD2 TRPC4 TIMM8A KRTCAP2 DCTN4
SPTLC2 LRRC34 PCDH9 TM2D1 BAIAP2 AEBP2

Gene list: MINK1
misshapen-like kinase 1. This gene encodes a serine/threonine kinase belonging to the germinal center kinase (GCK) family. The protein is structurally similar to the kinases that are related to NIK and may belong to a distinct subfamily of NIK-related kinases within the GCK family. Studies of the mouse homolog indicate an up-regulation of expression in the course of postnatal mouse cerebral development and activation of the cJun N-terminal kinase (JNK) and the p38 pathways. Alternative splicing occurs at this locus and four transcript variants encoding distinct isoforms have been identified. [provided by RefSeq, Jul 2008] (NCBI Entrez Gene Database, 50488)
